Organism: Homo sapiens
Source: Harmonizome dataset Tahoe Therapeutics Tahoe 100M Perturbation Atlas
Set type: drug perturbation
Association: gene-drug perturbation associations by differential expression of gene following drug perturbation
Measurement: gene expression by RNA-seq

Increased expression (100):
- EZR (ezrin)
- TMSB4X (thymosin beta 4 X-linked)
- B2M (beta-2-microglobulin)
- IGFBP3 (insulin like growth factor binding protein 3)
- TMSB10 (thymosin beta 10)
- VIM (vimentin)
- ASPH (aspartate beta-hydroxylase)
- GBE1 (1,4-alpha-glucan branching enzyme 1)
- KTN1 (kinectin 1)
- G0S2 (G0/G1 switch 2)
- FMNL2 (formin like 2)
- INPP4B (inositol polyphosphate-4-phosphatase type II B)
- TPM4 (tropomyosin 4)
- MAML2 (mastermind like transcriptional coactivator 2)
- HSP90AB1 (heat shock protein 90 alpha family class B member 1)
- EHBP1 (EH domain binding protein 1)
- RPS8 (ribosomal protein S8)
- LOC102724023 (glutamine amidotransferase class 1 domain containing 3B)
- WFDC2 (WAP four-disulfide core domain 2)
- FRMD5 (FERM domain containing 5)
- RPS12 (ribosomal protein S12)
- SKAP2 (src kinase associated phosphoprotein 2)
- ANKIB1 (ankyrin repeat and IBR domain containing 1)
- MT2A (metallothionein 2A)
- PTMA (prothymosin alpha)
- GNPDA1 (glucosamine-6-phosphate deaminase 1)
- RPL14 (ribosomal protein L14)
- SOX4 (SRY-box transcription factor 4)
- SMURF1 (SMAD specific E3 ubiquitin protein ligase 1)
- PLOD2 (procollagen-lysine,2-oxoglutarate 5-dioxygenase 2)
- ESYT2 (extended synaptotagmin 2)
- NPEPPS (aminopeptidase puromycin sensitive)
- BACE2 (beta-secretase 2)
- AKAP12 (A-kinase anchoring protein 12)
- RPS27 (ribosomal protein S27)
- RPS17 (ribosomal protein S17)
- AKT3 (AKT serine/threonine kinase 3)
- ZKSCAN1 (zinc finger with KRAB and SCAN domains 1)
- KDM5B (lysine demethylase 5B)
- MBOAT2 (membrane bound glycerophospholipid O-acyltransferase 2)
- NCOR2 (nuclear receptor corepressor 2)
- HLA-A (major histocompatibility complex, class I, A)
- FTH1 (ferritin heavy chain 1)
- KRT8 (keratin 8)
- S100A10 (S100 calcium binding protein A10)
- RPL13A (ribosomal protein L13a)
- CARD11 (caspase recruitment domain family member 11)
- EMP1 (epithelial membrane protein 1)
- SVIL (supervillin)
- VOPP1 (VOPP1 WW domain binding protein)
- HERC4 (HECT and RLD domain containing E3 ubiquitin protein ligase 4)
- EFNA5 (ephrin A5)
- RPS14 (ribosomal protein S14)
- KPNB1 (karyopherin subunit beta 1)
- DLG1 (discs large MAGUK scaffold protein 1)
- FN1 (fibronectin 1)
- PPP1R18 (protein phosphatase 1 regulatory subunit 18)
- NHS (NHS actin remodeling regulator)
- DDIT4 (DNA damage inducible transcript 4)
- N4BP2L2 (NEDD4 binding protein 2 like 2)
- EPB41L1 (erythrocyte membrane protein band 4.1 like 1)
- LMO7 (LIM domain 7)
- SYNE2 (spectrin repeat containing nuclear envelope protein 2)
- TANC2 (tetratricopeptide repeat, ankyrin repeat and coiled-coil containing 2)
- FOS (Fos proto-oncogene, AP-1 transcription factor subunit)
- CD46 (CD46 molecule)
- RAI1 (retinoic acid induced 1)
- RPL36A (ribosomal protein L36a)
- ITGA6 (integrin subunit alpha 6)
- RPS19 (ribosomal protein S19)
- TBC1D5 (TBC1 domain family member 5)
- HMGA2 (high mobility group AT-hook 2)
- ARHGAP10 (Rho GTPase activating protein 10)
- INHBA (inhibin subunit beta A)
- SET (SET nuclear proto-oncogene)
- PLEC (plectin)
- DYNC2I1 (dynein 2 intermediate chain 1)
- ATP2B4 (ATPase plasma membrane Ca2+ transporting 4)
- RPL37A (ribosomal protein L37a)
- RPS29 (ribosomal protein S29)
- DST (dystonin)
- NFE2L1 (NFE2 like bZIP transcription factor 1)
- RPL23 (ribosomal protein L23)
- BTG1 (BTG anti-proliferation factor 1)
- RPLP2 (ribosomal protein lateral stalk subunit P2)
- CALM2 (calmodulin 2)
- TMEM51 (transmembrane protein 51)
- RALGPS2 (Ral GEF with PH domain and SH3 binding motif 2)
- PLEKHA5 (pleckstrin homology domain containing A5)
- RPS6 (ribosomal protein S6)
- GULP1 (GULP PTB domain containing engulfment adaptor 1)
- KDM2A (lysine demethylase 2A)
- ARHGAP21 (Rho GTPase activating protein 21)
- PDE8A (phosphodiesterase 8A)
- SACK1A (scaffolding CK1 anchoring protein A)
- LRRFIP1 (LRR binding FLII interacting protein 1)
- MARCKS (myristoylated alanine rich protein kinase C substrate)
- RHBDF2 (rhomboid 5 homolog 2)
- LIMCH1 (LIM and calponin homology domains 1)
- RUNX1 (RUNX family transcription factor 1)

Decreased expression (100):
- GAPDH (glyceraldehyde-3-phosphate dehydrogenase)
- HSPA5 (heat shock protein family A (Hsp70) member 5)
- DSG2 (desmoglein 2)
- ABTB2 (ankyrin repeat and BTB domain containing 2)
- TPT1 (tumor protein, translationally-controlled 1)
- MUC4 (mucin 4, cell surface associated)
- FAM3C (FAM3 metabolism regulating signaling molecule C)
- EIF4G2 (eukaryotic translation initiation factor 4 gamma 2)
- FNDC3B (fibronectin type III domain containing 3B)
- WWC1 (WW and C2 domain containing 1)
- CANX (calnexin)
- CLTC (clathrin heavy chain)
- ITGA2 (integrin subunit alpha 2)
- CCNL1 (cyclin L1)
- KRT19 (keratin 19)
- EPS8 (EGFR pathway substrate 8, signaling adaptor)
- EEF1A1 (eukaryotic translation elongation factor 1 alpha 1)
- TNFRSF21 (TNF receptor superfamily member 21)
- ARHGAP26 (Rho GTPase activating protein 26)
- NPM1 (nucleophosmin 1)
- SPAG9 (sperm associated antigen 9)
- LAMC2 (laminin subunit gamma 2)
- RYBP (RING1 and YY1 binding protein)
- MKI67 (marker of proliferation Ki-67)
- POTEF (POTE ankyrin domain family member F)
- RBM39 (RNA binding motif protein 39)
- ZSWIM6 (zinc finger SWIM-type containing 6)
- SMAD3 (SMAD family member 3)
- AFDN (afadin, adherens junction formation factor)
- ZFAND3 (zinc finger AN1-type containing 3)
- PPP6R3 (protein phosphatase 6 regulatory subunit 3)
- VCL (vinculin)
- PCLO (piccolo presynaptic cytomatrix protein)
- IL6ST (interleukin 6 cytokine family signal transducer)
- ERO1A (endoplasmic reticulum oxidoreductase 1 alpha)
- PICALM (phosphatidylinositol binding clathrin assembly protein)
- THBS1 (thrombospondin 1)
- NIPBL (NIPBL cohesin loading factor)
- YWHAZ (tyrosine 3-monooxygenase/tryptophan 5-monooxygenase activation protein zeta)
- DIAPH3 (diaphanous related formin 3)
- TSC22D2 (TSC22 domain family member 2)
- INTS6 (integrator complex subunit 6)
- HUWE1 (HECT, UBA and WWE domain containing E3 ubiquitin protein ligase 1)
- MACF1 (microtubule actin crosslinking factor 1)
- ATP13A3 (ATPase 13A3)
- LAMA4 (laminin subunit alpha 4)
- NAMPT (nicotinamide phosphoribosyltransferase)
- NDRG1 (N-myc downstream regulated 1)
- NAP1L1 (nucleosome assembly protein 1 like 1)
- ECT2 (epithelial cell transforming 2)
- NRIP1 (nuclear receptor interacting protein 1)
- CTNNA1 (catenin alpha 1)
- SMURF2 (SMAD specific E3 ubiquitin protein ligase 2)
- TRA2B (transformer 2 beta homolog)
- BIRC3 (baculoviral IAP repeat containing 3)
- H1-4 (H1.4 linker histone, cluster member)
- RPS24 (ribosomal protein S24)
- NCEH1 (neutral cholesterol ester hydrolase 1)
- SENP6 (SUMO specific peptidase 6)
- TNIP1 (TNFAIP3 interacting protein 1)
- KDM6A (lysine demethylase 6A)
- NEDD4L (NEDD4 like E3 ubiquitin protein ligase)
- UBE2H (ubiquitin conjugating enzyme E2 H)
- APLP2 (amyloid beta precursor like protein 2)
- OSBPL3 (oxysterol binding protein like 3)
- KRT17 (keratin 17)
- SHROOM3 (shroom family member 3)
- MBNL1 (muscleblind like splicing regulator 1)
- ETNK1 (ethanolamine kinase 1)
- HIVEP2 (HIVEP zinc finger 2)
- ZC3HAV1 (zinc finger CCCH-type containing, antiviral 1)
- STAT1 (signal transducer and activator of transcription 1)
- RPS2 (ribosomal protein S2)
- ARRDC3 (arrestin domain containing 3)
- HIF1A (hypoxia inducible factor 1 subunit alpha)
- TM4SF1 (transmembrane 4 L six family member 1)
- KLF5 (KLF transcription factor 5)
- ZDHHC20 (zDHHC palmitoyltransferase 20)
- AP3B1 (adaptor related protein complex 3 subunit beta 1)
- PIK3C2A (phosphatidylinositol-4-phosphate 3-kinase catalytic subunit type 2 alpha)
- DCBLD2 (discoidin, CUB and LCCL domain containing 2)
- PCCA (propionyl-CoA carboxylase subunit alpha)
- AP2B1 (adaptor related protein complex 2 subunit beta 1)
- LIMA1 (LIM domain and actin binding 1)
- RCOR1 (REST corepressor 1)
- ARL15 (ARF like GTPase 15)
- KDM3A (lysine demethylase 3A)
- KRT18 (keratin 18)
- MAPK8 (mitogen-activated protein kinase 8)
- ELL2 (elongation factor for RNA polymerase II 2)
- DSPP (dentin sialophosphoprotein)
- CNBP (CCHC-type zinc finger nucleic acid binding protein)
- TFRC (transferrin receptor)
- EIF1 (eukaryotic translation initiation factor 1)
- ANLN (anillin, actin binding protein)
- TPI1 (triosephosphate isomerase 1)
- ARHGAP29 (Rho GTPase activating protein 29)
- PPP4R2 (protein phosphatase 4 regulatory subunit 2)
- UBR5 (ubiquitin protein ligase E3 component n-recognin 5)
- ACTN4 (actinin alpha 4)

Gene set: Pentamidine (isethionate)_Panc 03.27
Pentamidine (isethionate) perturbation in Panc 03.27 cell line (Tahoe Therapeutics)
